Organism: Homo sapiens
Source: Harmonizome dataset NIBR DRUG-seq U2OS MoA Box Gene Expression Profiles
Set type: drug perturbation
Association: gene-drug perturbation associations by differential expression of gene following drug perturbation
Measurement: gene expression by RNA-seq

Increased expression (29):
- GAPDH (glyceraldehyde-3-phosphate dehydrogenase)
- RPL28 (ribosomal protein L28)
- OAZ1 (ornithine decarboxylase antizyme 1)
- CDC20 (cell division cycle 20)
- RPL31 (ribosomal protein L31)
- BEST4 (bestrophin 4)
- RPL37A (ribosomal protein L37a)
- ANLN (anillin, actin binding protein)
- LSM7 (LSM7 homolog, U6 small nuclear RNA and mRNA degradation associated)
- MANBAL (mannosidase beta like)
- RPLP2 (ribosomal protein lateral stalk subunit P2)
- BCAR1 (BCAR1 scaffold protein, Cas family member)
- TIMP1 (TIMP metallopeptidase inhibitor 1)
- UBC (ubiquitin C)
- FIBP (FGF1 intracellular binding protein)
- TRAP1 (TNF receptor associated protein 1)
- EIF5AL1 (eukaryotic translation initiation factor 5A like 1)
- SELENOW (selenoprotein W)
- DCUN1D3 (defective in cullin neddylation 1 domain containing 3)
- PEF1 (penta-EF-hand domain containing 1)
- KRT17 (keratin 17)
- LMNA (lamin A/C)
- NDUFV3 (NADH:ubiquinone oxidoreductase subunit V3)
- SNRPB (small nuclear ribonucleoprotein polypeptides B and B1)
- CSNK2B (casein kinase 2 beta)
- RPL18A (ribosomal protein L18a)
- EIF4E2 (eukaryotic translation initiation factor 4E family member 2)
- RPS5 (ribosomal protein S5)
- PRDM1 (PR/SET domain 1)

Decreased expression (67):
NDUFAF8, RPL11, RPL4, RPL9, SPPL2A, ZWINT, HNRNPD, DHRS2, RPS17, LAMTOR5, EEF1A1, RPL23, PSMG2, SLTM, RPL34, ATP5PF, PRELID3B, JPT1, PXMP2, RPL27A, CNBP, CLPTM1L, RPL35, MAGEA1, TAF13,
RPS20, MPLKIP, TMA7, DNMT1, HNRNPAB, COA3, KIF2A, UQCRH, RPS27A, COTL1, GNAS, TOMM7, RBM3, RTL10, TRIP13, PCLAF, SUGP2, RPS12, NAT10, ANAPC7, COX7A2, RPS8, EIF4G2, TIAM2, AJUBA,
RAN, SMIM12, XAGE1A, LSM5, ARFGAP3, TPM1, BET1, CDK4, RSL24D1, NPC2, HRNR, MAPK8, PRAME, UNG, TFDP1, BPTF, MRGBP

Set: BC-26-LE04_0.01uM
Dose=0.01uM, Venlafaxine, 5-HT Reuptake Inhibitors;Norepinephrine Reuptake Inhibitors targeting SLC6A2, SLC6A4 (Novartis, 5656)
Link: https://pubchem.ncbi.nlm.nih.gov/compound/5656
